Organism: Homo sapiens
Source: Enrichr library LINCS L1000 Chem Pert
Set type: genes differentially expressed after treatment with a drug or compound
Resource: https://clue.io/

Up-regulated or higher (41):
- RBM25 (RNA binding motif protein 25)
- QKI (QKI, KH domain containing RNA binding)
- HSPH1 (heat shock protein family H (Hsp110) member 1)
- H2BC8 (H2B clustered histone 8)
- ELANE (elastase, neutrophil expressed)
- FOS (Fos proto-oncogene, AP-1 transcription factor subunit)
- TRIM33 (tripartite motif containing 33)
- EGR1 (early growth response 1)
- NAP1L1 (nucleosome assembly protein 1 like 1)
- TUBB6 (tubulin beta 6 class V)
- PMAIP1 (phorbol-12-myristate-13-acetate-induced protein 1)
- DNM1L (dynamin 1L)
- H2BC12 (H2B clustered histone 12)
- DMBT1 (deleted in malignant brain tumors 1)
- CCDC85B (coiled-coil domain containing 85B)
- CTPS1 (CTP synthase 1)
- AZU1 (azurocidin 1)
- KIF14 (kinesin family member 14)
- BEX1 (brain expressed X-linked 1)
- PHB1 (prohibitin 1)
- DDX3Y (DEAD-box helicase 3 Y-linked)
- SNAPC1 (small nuclear RNA activating complex polypeptide 1)
- NOTCH1 (notch receptor 1)
- H2AC6 (H2A clustered histone 6)
- CUX1 (cut like homeobox 1)
- ASMTL (acetylserotonin O-methyltransferase like)
- POLR3G (RNA polymerase III subunit G)
- MYBL1 (MYB proto-oncogene like 1)
- IL13RA2 (interleukin 13 receptor subunit alpha 2)
- CRK (CRK proto-oncogene, adaptor protein)
- MT1H (metallothionein 1H)
- H2BC4 (H2B clustered histone 4)
- ZCCHC24 (zinc finger CCHC-type containing 24)
- AKAP8L (A-kinase anchoring protein 8 like)
- BICD2 (BICD cargo adaptor 2)
- GSN (gelsolin)
- PODXL (podocalyxin like)
- ADAT1 (adenosine deaminase tRNA specific 1)
- EIF5B (eukaryotic translation initiation factor 5B)
- MT1X (metallothionein 1X)
- TGFA (transforming growth factor alpha)

Down-regulated or lower (119):
ABCC6, AKR1C1, AKR1C2, AKR1C3, ANG, ANK3, ANXA4, APOBEC3G, BAD, BPHL, CA12, CD24, CD99, CDK1, CEACAM6, CLU, COL1A1, CP, CRABP2, CRIP1, CRIP2, CTSK, CYP4B1, DCLK1, DCN,
DHRS3, DNAJB9, DPYD, EDN1, EPHX1, F2RL1, FGB, FGG, FIS1, FMO5, GATM, GDF15, GJA1, GPER1, GPR37, GPX3, GUCY1A1, GUCY1B1, GULP1, HACD3, HES1, HLA-DMB, HLA-DRA, HMGA2, HMOX1,
HOPX, HOXB2, HPGD, HSD17B11, ID4, IFI30, IGFBP3, IGHM, IGKV4-1, IGL, IL1R1, KCNS3, KRT8, LIPA, LUM, LXN, MAFB, MDFIC, MDK, MLPH, MXRA5, MYO5C, NETO2, NQO1, NREP,
NRP1, OAS1, PAIP1, PDGFD, PEG10, PENK, PLAAT4, PLK1, PLP1, PLSCR1, PON2, PON3, PTGS2, RAP1GAP, RGS2, RNASE1, RNASE4, S100P, SDC1, SELENBP1, SELENOP, SERPINI1, SLC16A7, SLC2A10, SOX4,
SPON1, SPON2, SST, ST6GAL1, STEAP1, SULF1, TCIM, TFPI, TGFBI, TM4SF1, TNFAIP6, TOPBP1, TRIB3, TSPAN4, TSPAN6, UBE2C, UGT2B28, VCAN, YWHAE

Set: LJP006 A549 24H-BI-2536-0.37
